Organism: Homo sapiens
Source: Harmonizome dataset CM4AI KOLF21J CRISPRi Gene Perturbation Atlas
Set type: gene perturbation
Association: gene-gene perturbation associations by differential expression of gene A following perturbation of gene B
Measurement: gene expression by RNA-seq

Increased expression (250):
TAS2R5, ADTRP, GJB4, PTH2, ASB12, TUBB1, MYOM3, SLC23A3, FBLN5, NOTUM, PTGER3, OR10A2, TMEM244, SLC35G6, PRLHR, COL20A1, PDE6A, FGD2, FAM167B, DUXA, IZUMO3, KNG1, IGFL4, ZFP57, MROH2B,
KHDC3L, CRX, LOC105378220, THEMIS, LVRN, NMUR1, SLC22A9, IL18R1, SPAG8, SNAI2, NPR3, RHOJ, AIPL1, ASGR2, HLA-DPA1, TTLL9, ATP8B4, C8orf74, KRT72, TRPC5OS, PRDM13, RASSF6, BMP5, CPLX3, ZAP70,
ANXA2R, HBA2, LOC124900192, SPATS1, MT3, TCERG1L, CEACAM5, SLC2A7, ABCC12, WDR64, TMEM40, XKRX, DDIAS, H2BC1, PNMA8B, CCDC9B, LRTM3, SPMAP1, SPMAP2L, SPMIP10, DRC5, PNMA6F, SPEGNB, NOTCH2NLB, SMIM43,
AJM1, SELL, KHDC1L, TRPA1, SH3TC2, TLR1, NHLRC4, RB1CC1, HAPLN1, TMCO2, MSX1, ZSWIM2, NXPE2, CAPN14, TBX4, KLRF1, MYOT, SYT15, CNTN6, LTA, DLK2, PMP22, PABPC1L2A, PTH, ALG10B,
CLDN22, SPDYC, PTTG2, NUTM2A, CERKL, PCP2, KLF2, RNASE11, ERICH6B, PLET1, SERINC1, CPA4, FIBIN, CGB7, KCNA7, FNDC1, CARD6, PRAM1, RUFY4, CYBB, GNG8, OR8H1, OR3A1, KRT13, P2RX7,
STAB1, FAM209A, APBB1IP, LMOD2, OR4D1, UBXN10, SPATA16, CPN2, LAMB4, FAM151A, MEPE, CLEC18B, SMPD1, DRC1, IP6K3, PRSS37, IFITM5, IL40, IL1B, PPP1R14C, PPP1R14D, LY6G6C, ZCCHC12, EPGN, TEX12,
ITGB2, SLC17A6, CHTF8, MSLN, TMEM45B, PARP15, FOXP3, OR2H2, ZBED6, TRPM8, GLRA1, CHAD, A1CF, SLX1A, ZC2HC1B, ISLR2, ANKRD30B, ICAM2, EPS15, FOXG1, CDCP2, GPRC5D, KCNK15, APOL1, SLC7A4,
VTCN1, POTEF, AMER3, ROM1, FGF10, SP100, WFDC10A, FADS6, ZNF718, ZNF347, CYB561D1, PHLDA2, CHP2, ELMOD1, MAOB, AMBP, FGF9, VWDE, FOXK2, TMEM272, LRRIQ1, ST3GAL4, CFAP95, LYSMD3, ACP4,
RPS8, FLOT2, LANCL3, SEPTIN5, NKTR, SALL4, MAP4, EARS2, NR1I2, CD160, TRIM44, TIMM21, TRMT13, MLH3, SLC26A8, MTRFR, HSPB6, CNOT10, KLHDC3, SCN3B, NYNRIN, SETD9, ZFTRAF1, CNOT9, TGFBR3,
NCAM1, ITCH, AMD1, AP4B1, TPP1, KRABD2, GATAD2A, HDAC9, POLD4, SGCD, GOLGA6L9, VPS53, HMGB3, NANP, PCDHB16, DCUN1D1, LEMD1, ZNF469, DNAJC13, GBF1, DSE, PPP3CB, SEMA5B, HLA-F, TTC21A

Decreased expression (132):
FRS3 PRODH FPGT ZNF696 IQGAP3 KLHDC8A IKZF1 RAB4B HLA-G MYL5 COL4A1 ARID5A SSH2 TMEM117 VSTM2A GUCY2F ADGB KREMEN1 RAPSN KCNE2 GALNT9 BMP2 FAM110D PTH1R MYL7
TP53INP2 CPB2 MYBPC1 PNMA5 CFAP141 TEKTIP1 TEDC1 OTOA KY RAG2 TREX2 DRC3 MTMR11 CNTFR C6orf118 GZMM CCR6 TNFSF13B OR2AT4 TSSK6 C1orf116 CFAP299 TDRD10 MAP6 LRRC26
SMYD1 C11orf91 ISL1 HSPB2 F2RL2 F11 LMX1B SMPDL3B ISG20 ABHD16A PACRG IRF9 MPPE1 BCAR3 EXOSC1 SKP1 UBL5 GDAP1 HIGD2A ITSN2 PTPN9 RRM2B ANKRD36 GCLM HES1
C5orf63 RASAL1 TOR1A PRNP TMED1 MIDEAS MFNG SMIM24 MRRF MYH3 DAGLB ASL POT1 ZNF33A ASAH2B SCOC PCDHB15 ADRA1A ZBTB12 TNNC1 GPR173 PGK1 FRZB MASP1 AKAP6
IFT74 GRM1 PARD6A RPS6KB2 ABCB9 CEP126 MAP2K4 SMUG1 BAZ2B KLRD1 PLAC9 HDDC2 MAPK12 BABAM1 RARRES1 KCTD19 C7orf25 NCBP2AS2 SMC5 PWWP3B ZNF230 B3GNT4 TIFA CEACAM19 SH3BGRL
POLE IFITM2 HSBP1 TAGLN IL20RB CELF2 TRIM22

Gene set: APPL2
adaptor protein, phosphotyrosine interaction, PH domain and leucine zipper containing 2. The protein encoded by this gene is one of two effectors of the small GTPase RAB5A/Rab5, which are involved in a signal transduction pathway. Both effectors contain an N-terminal Bin/Amphiphysin/Rvs (BAR) domain, a central pleckstrin homology (PH) domain, and a C-terminal phosphotyrosine binding (PTB) domain, and they bind the Rab5 through the BAR domain. They are associated with endosomal membranes and can be translocated to the nucleus in response to the EGF stimulus. They interact with the NuRD/MeCP1 complex (nucleosome remodeling and deacetylase /methyl-CpG-binding protein 1 complex) and are required for efficient cell proliferation. A chromosomal aberration t(12;22)(q24.1;q13.3) involving this gene and the PSAP2 gene results in 22q13.3 deletion syndrome, also known as Phelan-McDermid syndrome. [provided by RefSeq, Oct 2011] (NCBI Entrez Gene Database, 55198)
